Organism: Homo sapiens
Source: Harmonizome dataset NIBR DRUG-seq U2OS MoA Box Gene Expression Profiles
Set type: drug perturbation
Association: gene-drug perturbation associations by differential expression of gene following drug perturbation
Measurement: gene expression by RNA-seq

Increased expression (1):
RPL31

Decreased expression (1):
SLC25A32

Gene list: AA-43-TW35_1uM
Dose=1uM, 5-Methylurapidil, alpha1A-Adrenoceptor Antagonists targeting ADRA1B (Novartis, 5640)
Link: https://pubchem.ncbi.nlm.nih.gov/compound/5640
